CPC011 VCAP 24H-loteprednol-10.0
Homo sapiens, Enrichr library LINCS L1000 Chem Pert

Set type: genes differentially expressed after treatment with a drug or compound
Resource: https://clue.io/

Up-regulated or higher (54):
SLC14A2 ZNHIT1 CROCC ZYX ZNF783 EPN2 BLOC1S1 ACSL5 YJU2 ASRGL1 CLDN15 RBM15B PRB1 COQ8B POLD4 ZP2 KLHL26 ZNRF4 DMWD ZSCAN12 RFX1 CYP2A7 ZNF93 APBA1 PLXNA1
CTBP2 ZNHIT2 FAM120A ZNHIT3 ARIH1 CPN2 ADH5 ZRSR2 ATP9A PPP1R14B RFPL2 ZNF79 ZNF839 ATP2B2 EPOR BLNK C1orf35 BMP10 STX1A CYP51A1 POLR1HASP SNCA ZNF787 ZNHIT6 GCAT
ZPBP ZNF84 MNAT1 TBC1D31

Down-regulated or lower (17):
- ADCY1 (adenylate cyclase 1)
- ANAPC5 (anaphase promoting complex subunit 5)
- ATXN10 (ataxin 10)
- DCAF11 (DDB1 and CUL4 associated factor 11)
- DLGAP2 (DLG associated protein 2)
- ESR1 (estrogen receptor 1)
- HFE (homeostatic iron regulator)
- IL27RA (interleukin 27 receptor subunit alpha)
- ITCH (itchy E3 ubiquitin protein ligase)
- LHX1 (LIM homeobox 1)
- MFNG (MFNG O-fucosylpeptide 3-beta-N-acetylglucosaminyltransferase)
- NRP1 (neuropilin 1)
- PAK4 (p21 (RAC1) activated kinase 4)
- PLEKHH3 (pleckstrin homology, MyTH4 and FERM domain containing H3)
- RBKS (ribokinase)
- RELB (RELB proto-oncogene, NF-kB subunit)
- TBC1D1 (TBC1 domain family member 1)
